Gene set: BRD-A09925278_Etilefrine hydrochloride_PC3_6.0_h_10.0_um
Species: Homo sapiens
Database: Harmonizome dataset LINCS L1000 CMAP Signatures of Differentially Expressed Genes for Small Molecules
Set type: small molecule perturbation
Association: gene-small molecule associations by differential expression of gene following small molecule perturbation
Measurement: gene expression by L1000 assay

Increased expression (25):
- BCHE (butyrylcholinesterase)
- IGF1R (insulin like growth factor 1 receptor)
- NR4A2 (nuclear receptor subfamily 4 group A member 2)
- CXCL2 (C-X-C motif chemokine ligand 2)
- RPS11 (ribosomal protein S11)
- LAGE3 (L antigen family member 3)
- CXCL14 (C-X-C motif chemokine ligand 14)
- CSRP1 (cysteine and glycine rich protein 1)
- CXCL12 (C-X-C motif chemokine ligand 12)
- RBP1 (retinol binding protein 1)
- C2CD2 (C2 calcium dependent domain containing 2)
- EDNRB (endothelin receptor type B)
- CRIP1 (cysteine rich protein 1)
- ARMCX1 (armadillo repeat containing X-linked 1)
- ITM2A (integral membrane protein 2A)
- MTA1 (metastasis associated 1)
- ARMCX2 (armadillo repeat containing X-linked 2)
- IGKV4-1 (immunoglobulin kappa variable 4-1)
- EIF5A (eukaryotic translation initiation factor 5A)
- QPRT (quinolinate phosphoribosyltransferase)
- CXCL3 (C-X-C motif chemokine ligand 3)
- RGS2 (regulator of G protein signaling 2)
- NPY1R (neuropeptide Y receptor Y1)
- CD200 (CD200 molecule)
- 1060P11.3

Decreased expression (21):
- ALDH1A1 (aldehyde dehydrogenase 1 family member A1)
- CAPN2 (calpain 2)
- CFB (complement factor B)
- CHI3L2 (chitinase 3 like 2)
- CILP (cartilage intermediate layer protein)
- CTSE (cathepsin E)
- EMP1 (epithelial membrane protein 1)
- GABRP (gamma-aminobutyric acid type A receptor subunit pi)
- HP (haptoglobin)
- MARCHF6 (membrane associated ring-CH-type finger 6)
- MYLK (myosin light chain kinase)
- PAPSS1 (3'-phosphoadenosine 5'-phosphosulfate synthase 1)
- RXYLT1 (ribitol xylosyltransferase 1)
- SERPINF1 (serpin family F member 1)
- SFN (stratifin)
- SLC5A6 (solute carrier family 5 member 6)
- SOX9 (SRY-box transcription factor 9)
- SPINK1 (serine peptidase inhibitor Kazal type 1)
- TF (transferrin)
- TM9SF3 (transmembrane 9 superfamily member 3)
- YBX3 (Y-box binding protein 3)
